BRD-K47536398
Homo sapiens, Harmonizome dataset LINCS L1000 CMAP Chemical Perturbation Consensus Signatures

Set type: small molecule perturbation
Association: gene-small molecule associations by differential expression of gene following small molecule perturbation
Measurement: gene expression by L1000 assay

Increased expression (179):
GFOD1, GHR, URGCP, TMEM39A, MYL2, RNF34, SRD5A3, OLFML1, PLSCR1, PLLP, MYD88, LMAN2, CSRP3, CPT2, SEC24C, BPGM, LSAMP, ZNF264, AKIRIN1, IP6K2, ACSL1, ETFDH, MYOZ2, UBE2W, ENDOU,
SMPX, LDB3, ZNF768, SYK, ADGRG2, SLC6A2, C6, BCL10, CKM, BLZF1, SGCD, RADX, ICAM5, USP53, DAPP1, TRH, STK38, CDH13, NUP42, C7, PDLIM5, AMMECR1, PAPSS2, CASP3, VPS4B,
CPB2, VKORC1, COX7A1, SERPINA5, YIPF4, PLA2G12A, LIN7B, SERPINA6, EIF4A2, DNAJB14, HSPB3, ZNF44, ILKAP, CRLF3, WBP4, BNIP3L, HSD17B7, TRPS1, SVEP1, VTN, MYH7, SYNPO2L, PPFIBP1, PCMT1, TUBA3D,
FABP4, TNNT1, LAPTM4A, TNNC2, IL17RB, THAP9-AS1, CBR4, APOOL, FAABTP, DPT, CLEC11A, RSRP1, KCNE4, TNNI3, NARF, STK17A, ACTN2, FILIP1L, KATNA1, TMEM165, GTF2B, GABARAPL2, MME, TBK1, F10,
SSR4, RDH14, PRSS16, WNT5A, AQP9, TPST1, PDGFRA, GUSB, NAGK, ALB, CEL, CEP152, CT55, BSDC1, ENOX1, L2HGDH, MAGT1, TPM3, H2AC6, TERF2IP, FAF2, SEC22A, CARMIL1, MFSD11, NANS,
YIPF3, PRKD1, HOOK1, SLC4A1AP, TWF2, RASL11B, SEPHS2, CLCC1, MTERF3, TBCCD1, OSR2, TRIM38, CLIC5, GARS1, SPINK1, BRD8, ZNF304, FBLN2, RBM22, GSTT1, MCUR1, ZNF200, TMPRSS4, TMEM70, TRPC6,
PKNOX1, TSEN34, CHCHD7, NAT1, ZNF365, HNRNPH2, PROX1, PCK1, SAR1B, ZBTB11, INPP5B, CA3, ZNF451, CHRDL1, PDZRN3, ITGA9, ERG28, ACSL4, ZNF611, RMC1, MED23, ACAA1, MYOM2, RAI2, ALOX12,
PTGFR, SERPIND1, TMEM41B, WDR47

Decreased expression (227):
ST3GAL5, DLGAP5, IDE, MLLT11, DDR1, LINC01963, ALDH3B1, SPART, ANXA1, TNIK, SLC29A1, ALG8, MELK, CORO2B, MXRA8, NOL6, CPAP, UBL3, SMG7, SALL2, PDS5B, GIP, SLC25A13, IFT88, MTARC1,
DPAGT1, MSH3, SNU13, TAF6, CD3G, BIN2, RDX, NOL9, RHOF, IPO5, PIGO, CAMSAP1, LAMC1, GSTM2, TRIM17, MAP3K1, PTPN12, TNFSF12, KBTBD11, HYDIN, PHC1, GSTM1, CAMKMT, EML4, MTHFD1,
TRDMT1, AKR1B1, HMGA2, TSR1, CAPG, TP53, SPRR1B, BASP1, STOML2, NCR3, MLST8, DHRS12, MTMR2, GFAP, HDGFL3, TBKBP1, CRH, SYNGR3, ZMYND11, TOR4A, MLLT10, HES1, ALDH1A1, CORO7, PPP3CA,
SIK3, ADGRE5, UBIAD1, ALX1, BDH1, ARRB1, SOX2, ACP6, SYDE1, VPS35L, SIPA1L3, PFAS, LCT, TCF7L2, LY6G5C, TMCO6, DAZAP1, HNRNPUL1, ZNF783, RFX7, PDSS1, PSTPIP1, PTPN9, C2CD3, TNFRSF14,
DLAT, EIF4B, TSPOAP1, TFAP4, PAX8, ZNF43, NOLC1, MRPL9, TRIP6, DOCK2, CLNS1A, PUM3, CHD7, ZNF93, KDELR3, TFDP1, FBL, SETD1A, PRMT5, FAR2, DGCR11, CD33, ZNF85, ZNF276, ANP32A,
ENTR1, SLC5A6, AKT2, WDR74, NMB, ABL1, NPAS3, CPVL, DNM1, IPO9, LCP2, FBRS, GPHN, TCIRG1, NME4, DSG2, ARHGEF10, CD28, SDR39U1, SEPHS1, SYNCRIP, LIMD2, NAGLU, RAB3GAP2, UCHL1,
MICALL1, AKT3, AP1S2, KIF1B, SCRN1, TZMP1, ATM, RPS6KB1, MVB12B, MYO7A, CTNNBIP1, VANGL1, FCGBP, TSKU, KCTD14, MCCC2, CLTA, RUNX2, SACS, MTPAP, APH1A, LAG3, MRGBP, RAB3D, ITPK1,
PLEKHB1, TMEM209, RUSC1, NECTIN3, PIGR, NNT, MYO10, RXRA, ZNF532, DARS2, SPG21, N4BP3, SCAPER, GPR162, SHLD2, HDGF, IL4R, DCLK1, PAAF1, TBC1D16, PDE4D, CERS2, SOX9, C11orf21, IRS2,
MPDZ, GRWD1, ABLIM1, SSUH2, ABCA1, MYH10, CDC42SE1, DCAKD, RABEP1, DDX46, GTPBP4, UCHL5, SERPINB3, MRPS14, ZNF22, EHMT1, BPY2, ROR1, ANXA2P2, SATB1, SRP72, METTL3, SIRAL2, KRT10, ITGA3,
MAP3K19, EEF2KMT
